Setiptiline
Homo sapiens, Enrichr library LINCS L1000 Chem Pert Consensus Sigs

Set type: genes differentially expressed after treatment with a drug or compound
Resource: https://maayanlab.cloud/sigcom-lincs/#/Download

Up-regulated or higher (248):
ABCA3, ACTN4, ADCY9, AEBP1, AGR2, AKAP12, AKT1, AMDHD2, AMIGO2, ANKRD27, AP3D1, ARHGAP17, AURKB, AXL, AZU1, BCAT2, BGN, BICC1, BMI1, BYSL, C1QA, C1QB, C2CD2, CAD, CALCA,
CALCB, CANT1, CAPN2, CARD10, CASP2, CCR2, CD180, CD320, CD38, CDA, CDC20, CDH11, CDH17, CEACAM5, CEACAM6, CELF2, CHGB, CILP, CNDP2, COL10A1, COL16A1, CTBP2, CTPS1, CTSD, CUX1,
CXCL13, CXCL14, DACT1, DDX39A, DKC1, DUSP7, DYNC1H1, EIF3B, EIF4G3, EPHA2, ESR1, EXOSC10, EXT1, FARP1, FEN1, FGFBP1, FHOD1, FKBP14, FLNB, FLRT3, FST, FUT1, FZD2, GAB2, GALNT14,
GALNT3, GAPDH, GATA6, GCNT3, GLS, GREM1, HAUS7, HEPH, HMGCS1, HNRNPAB, HNRNPM, HOMER3, HOXB6, HOXC10, HOXC6, HSPA1A, HTRA1, IGFBP6, IKZF1, IMPDH1, INHBA, IRAK1, IRF8, ITGA7, KBTBD11,
KCTD14, KIF5B, KLC1, KPNA2, KRT18, KRT19, KRT7, KRT8, LAMB1, LAMP5, LAT2, LGALS3BP, LGALS4, LGR4, LIPG, LMNB2, LPCAT1, LPIN1, LRP8, LUC7L3, LYZ, MAP7, MCM6, MCM7, MELK,
MFAP5, MICAL2, MMP2, MS4A6A, MTCL1, MZB1, NAT10, NEFH, NOP2, NOP56, NOTCH1, NOTCH2, NPY1R, NR2F2, NRG1, NSF, NVL, NXN, OGT, OPN3, OSBPL10, P2RX5, PAFAH1B1, PAXIP1, PCNA,
PDGFRL, PFAS, PHLDA2, PIEZO2, PKP2, PLAAT3, PLAU, PLEKHM1, PLN, PLXNC1, PMP22, PNN, POLR2I, POSTN, PPFIBP1, PRKCZ, PRSS3, PSMD2, PTGIS, PTPRC, PTPRE, PTS, PXDN, PYCARD, RAB8A,
RABEP2, RBM26, RET, RFX5, RHBDF1, RPL10, RRBP1, RRS1, RUVBL1, S100A14, S100P, SCAF4, SCG2, SERPINE2, SERPING1, SFRP1, SFRP4, SLC20A1, SLC2A6, SLC35D1, SLC75A1, SLIT2, SMTN, SNRNP25, SNRNP70,
SRM, SRRT, SRSF1, STK38, STK39, STUB1, STX3, SUV39H1, TACC2, TAGLN, TASOR2, TFF1, TFF3, TGM2, THBS2, TIAM1, TIMM13, TIMP1, TIMP3, TMEM131, TMEM147, TMEM164, TMEM176A, TMEM176B, TNFRSF21,
TPD52, TPP2, TRIB3, TRIM37, TRIO, TRRAP, TSLIG3A, TSPAN13, TSPAN8, TTC39A, TUBB4B, TUBG1, TXNDC9, TYMS, TYROBP, UBE2S, UCK2, VCAM1, VPREB3, YME1L1, ZBED2, ZBTB7A, ZW10

Down-regulated or lower (248):
MDK, ATF3, HSBP1, HLF, ERBIN, TSNAX, DUSP1, NRN1, SELL, BIRC3, WIF1, ARG1, RPS5, MT1F, KRT17, PIGP, PPOX, MAL, IFT52, GSTM3, HEY1, PNRC1, LY6H, RELB, GRAMD2B,
CHMP5, SIK1, APOLD1, PTX3, SLC25A14, AK4, R3HDM4, YWHAB, SLPI, ERGIC3, ID1, S100A2, NT5E, FOSB, TP63, PFN2, ZNF266, LY6D, CDH3, NCOA4, TXNIP, TMEM38B, FAM107A, ANXA1, CHIT1,
ALDH6A1, MLF1, DAXX, BBOF1, RBM3, NINJ1, PRAME, BCAT1, COX4I1, DEPP1, TAL1, HLA-B, YPEL5, PI3, COQ8A, TFDP2, DLK1, CKB, WFDC2, BEX3, TNFAIP3, NAMPT, CX3CL1, CYP4B1, GRB7,
CHN1, NTRK2, LMO4, EPHA4, CYP1A1, CSGALNACT1, IL1R1, SERPINI1, MXI1, KLF4, CD99, COL1A2, SOD2, SH3BGR, HSDL2, SLC2A10, NDUFB5, WWOX, AK5, MAGT1, AQP3, TYRP1, PBLD, BAMBI, MAGED2,
COL18A1, ATP5PD, SLC22A4, FCGBP, DEFB1, KRT5, ZNF395, PDCD4, ZBTB10, RAD23B, GNAS, MAT2B, ADD3, FGFR3, NME5, COL15A1, GGH, NUDT11, SERPINA3, KCNJ2, RGCC, FAM171A1, PEA15, PRSS21, S100A7,
CP, NMU, PCCA, DDT, TSC22D1, CHI3L2, CPM, NIPSNAP2, LTF, GRAMD1C, PLP1, TMEM45A, P4HA1, STC1, TMEM47, KDM3A, ZNF331, CLDN8, CD83, TCIM, TMSB15A, CRIPT, RSL24D1, SESN1, ELOVL5,
PDE4B, DRC9, BTG3, DHX40, SAT1, TREM1, DSC3, STOM, RPL39L, MME, KYNU, PLEKHB1, GLUD1, TBC1D15, CHCHD2, TMEM268, DHRS3, SDC2, APOBEC3B, PSAT1, CDKN1A, TMEM231, TCEAL9, JUNB, UXT,
CCNB1IP1, CHI3L1, SCGB2A1, IGBP1, GPM6B, ALCAM, RASGRP1, FMO5, DMAC2L, KLF9, BNIP3L, ITPKB, PPP1R2, DDIT4, PER1, CA2, APOL1, TAGLN2, SLC2A3, TNFSF10, MAGEH1, CHMP1B, ST3GAL6, ADH5, MSX1,
GLTP, CCNG1, FGFR2, PDP1, HNMT, EGR3, SERINC3, SLC38A2, ID3, KLF2, HAT1, PALMD, ATP2B1, FOLR1, EIF3E, PLPP3, CXCL8, GPC3, CDC14B, PAMR1, FZD6, NRIP3, MAFF, KLHL24, SNAP23,
DSG2, ANKRD46, ITM2A, FTH1, KRT14, DUSP2, LAMP3, CTSH, ACVR2A, RAB13, ZBTB16, LYPLA1, SELENOW, SGK1, NR4A1, UFC1, GABRP, EFHC2, PEG3, GLUD2, CD59, LY75, SPRY1
